Sotalol-2000 mg/kg in Water-Rat-Heart-5d
Rattus norvegicus, Enrichr library DrugMatrix

Set type: genes differentially expressed in rat or human cells and tissues after a compound
Resource: https://ntp.niehs.nih.gov/drugmatrix/

Up-regulated or higher (313):
Stard7, Rfx1, Eif2b4, Slc2a4, Dnajc15, Atp5mc2, Tmem212, Ttn, Ctla2a, Rack1, Plat, Rexo4, Psma1, Kdelr2, Eif4a1, Herpud1, Gdi2, Myh9, Spink8, Pnrc2, Kdelr1, Ctbp1, Ckap5, Acaa2, Col4a5,
Rab5if, Col4a1, Fundc1, Fth1, Tpd52l1, Gstp1, Hacd1, Fkbp1a, Enc1, Dnpep, Pdk4, Capn15, Rpsa, Golga7, Trappc2, Cav1, Chmp5, Tgm2, Alkbh3, Apoo, Idh3g, Mrps33, Rpl10a, Tuba1b, Obscn,
Cltc, Uba2, Cox6a2, LOC100125365, Popdc2, Hspb6, Uqcc2, Inhbe, Iars1, Adora3, Plec, Cdkn1a, Mdh2, Rxrg, Ngdn, Ppp4r1, Cs, Kmt2b, Id3, Ccl5, Vps51, Tns1, Ibsp, Dnlz, Bag3,
Ddx27, Sox18, Lamb2, Myh11, Adamts9, Prdx2, Top1, Cyp4b1, Srsf11, Ppif, Rps20, Atp1b1, Tcp11l2, Acot13, Ppp1cb, Psmb10, Med1, Rcan2, Ppp2ca, Anp32e, Bola3, Plcd1, Nek7, Resf1, Mgp,
Cebpd, Mrps30, Ccdc141, Cdkn2c, Auh, Tagln2, Alas2, Nisch, Smad5, Tacr1, Ppfibp1, Actn2, Clic2, Clybl, Nlgn2, Snrpel1, Baat, Decr1, Chchd3, Cdipt, Diaph1, Per1, Nme1, Stt3b, Atp6v1f,
Pdlim1, Adprhl1, Cd63, Col6a3, Mypn, Hrg, Csrp1, Timm13, Akt2, Tceal9, Slc7a6, Rbis, Jam2, Sorbs2, Fgl2, Mxd4, Tfrc, Pmp22, Coq3, Ehd2, Scn7a, RT1-DMb, Nme2, Atp5mf, Gpx3,
Pccb, Arrdc2, Osbpl9, Rhoc, Vps29, Mrps27, Scn4a, Mybpc3, Chst10, Uqcrc2, Sema6b, Stat3, Baiap2, Nfe2l1, Eif4e2, Mgat3, Tspan12, Rps17, C20h6orf136, Arl2bp, Tubb4b, Tmed2, Pgm5, Rps10, Clns1a,
Tubb5, Tob2, Hand1, Ptp4a3, Tyrobp, Gmpr, Clic5, Ccng1, Ndufb8, Sln, LOC120101643, Ankrd13c, Pecr, Penk, Cfl1, Hadhb, Fgf9, Fkbp5, Pcca, Sdf4, Tmem252, Cdk1, Bsg, Cox5a, Prdx1,
Mfn2, Ywhah, Ramp2, Zfp189, Ube2b, Tmem65, Fam107a, Tsen34, Hcfc1r1, Cidea, Prc1, Hk1, Ndufb10, Map1a, Rpl10, Mpst, Acta1, Slc4a1ap, Slc30a9, Sdcbp, Rapgef5, Ndufs7, Chkb, Neurl2, Kcna5,
Hip1r, Trim63, Dusp11, Copa, Alas1, Psmb7, Cpt2, Pdp1, Rtl8a, Asxl1, Fam111a, Itgb1bp2, Cd36, Ints13, C13h1orf115, Ifngr1, Gpihbp1, Glod5, Dennd5a, Myl3, Ndrg4, Id1, Dhrs7c, Rpl6, Hipk1,
Hspe1, Rbbp7, Anxa1, S100a4, Tnfsf12, Ptcd3, Tagln, Sert1, RGD1561181, Marchf6, Trim72, Pnpla2, Dab2ip, Tmem14c, Csrp3, Ccn3, Sesn1, H1f0, Selenop, Tie1, Acsl1, Ubr5, Arf4, Tln1, Ssr2,
Rps15, Dapk1, Sult1a1, Atp5mc3, Kgd4, Casq2, Vegfa, Mrpl16, Npm1, Akt1, Mmp2, P4hb, Dlat, Ckm, Slc25a20, Tarbp2, Urod, Nnt, Ivns1abp, Srsf5, Tgoln2, Flna, Timp4, Dnajc8, Sorbs1,
Gfm1, Nploc4, Acadm, Hadh, Tsc22d3, Vim, Arf5, Selenof, Lage3, St3gal5, Glul, Depp1, Stmn1

Down-regulated or lower (287):
Abra, Acadl, Acat1, Acta2, Adamts1, Afg3l2, Agrn, Aifm1, Akap17a, Akr1b1, Aldh6a1, Amfr, Ankrd9, Apln, Apoe, Araf, Arhgap18, Arhgap21, Atp5f1a, Atp5f1c, Atp5mc1, Atp5po, Bmal1, Bmi1, Brd3,
Btg2, C18h18orf32, C9h2orf69, Calm3, Card19, Cavin1, Cavin2, Cavin3, Ccdc47, Ccl2, Ccl6, Ccn2, Ccnd2, Ccni, Cd2bp2, Cd74, Cdc42, Cdip1, Cdv3l1, Chpt1, Cisd1, Cisd3, Clpx, Cnot2, Coa5,
Col6a1, Cops9, Copz1, Cox17, Cox7a2l, Cpd, Cpsf1, Cpt1b, Crat, Cryab, Csde1, Ctnnal1, Cul3, Cxxc5, Cycs, Dcn, Dhrs11, Dlc1, Dram2, Dsp, Dusp2, Dusp3, Dynll1, Dyrk2, Echs1,
Eef1b2, Eef1g, Egln1, Ehd1, Eif2s1, Eif3h, Eif4g2, Emc2, Emc3, Esd, Etfb, Fam120a, Fam162a, Fh, Fhl1, Fhl2, Fitm2, Fos, G0s2, Gadd45gip1, Gask1b, Gbe1, Gclm, Gja1, Gnb1,
Gpc1, Gstm5, Guk1, Hbs1l, Hhatl, Hibadh, Hltf, Hmgb1, Hprt1, Hspa5, Hspa8, Hspb3, Hspb7, Hspb8, Igfbp5, Igfbp6, Immt, Inha, Ip6k1, Iqsec2, Itm2c, Ivd, Kansl3, Kat2b, Kiaa1191,
Klf4, Kmt5a, Lamtor3, Laptm4b, Larp4b, Ldha, Ldhb, Lman1, LOC685548, Ltbp4, Luc7l2, Macrod1, Mag, Mavs, Mef2a, Mims1, Mmp14, Mpc1, Mrfap1, Mrpl17, Mrpl45, Mtarc2, Mtss1, Mylk3, Nap1l4,
Napa, Ncbp1, Ndufa5, Ndufaf8, Ndufb7, Ndufs6, Ndufv2, Nexn, Nit1, Npc2, Ntmt1, Nudt21, Nudt3, Nudt4, Optn, Pacc1, Paics, Palmd, Pan3, Pdia3, Perp, Pfkm, Pgam1, Pgap6, Pgk1,
Phb2, Phlda1, Pitpnb, Pkdcc, Plgrkt, Pln, Pmvk, Pofut2, Ppa1, Ppp1r13b, Ppp1r14c, Ppp2cb, Ppp3ca, Prex1, Prkar1a, Prph, Psenen, Psma6, Psmb3, Psmb4, Psme4, Ptgr1, Pth2r, Pts, Puf60,
Pxmp2, Pyroxd2, Qki, Ranbp9, Rbpms2, Retsat, Rgs5, Rhobtb2, Rhot1, Rnpep, Rpl12, Rpl13a, Rpl23, Rpl29, Rps11, Rps3a, Rps6, Rps8, Rrad, Rrp7a, Samm50, Sat2, Scn1b, Scp2, Sdhb,
Sdhd, Sgcb, Sh3bgr, Slc25a3, Slc25a4, Slc38a2, Sms, Smurf2, Snw1, Snx3, Sod1, Sparc, Sparcl1, Spcs3, Spop, Sptbn1, St3gal6, Sumo3, Synj2, Sypl1, Tardbp, Tbca, Tcp1, Timm21, Timm23,
Timp2, Tle5, Tmcc2, Tmem11, Tmem126a, Tmem134, Tmem147, Tmem256, Tmem50b, Tmod1, Tnni3k, Tpm1, Tpt1, Tsc22d1, Tspan3, Txlnb, Txnip, Ube2f, Ube2g1, Ube2z, Ubl4a, Ubqln1, Ucp2, Ugp2, Uhrf2,
Usp28, Usp38, Vdac2, Vdac3, Wdr1, Ybx1, Ypel3, Ythdf3, Zeb1, Zfp330, Zfp36l1, Zfp638
